# Psoriasis vulgaris C0263361 human GSE14905 sample 93

Organism: Homo sapiens
Source: Enrichr library Disease Perturbations from GEO
Set type: genes differentially expressed in disease samples or models against controls
Resource: http://www.ncbi.nlm.nih.gov/geo/

Up-regulated or higher (364):
A2ML1, AADACL2, ABCD3, ACER1, ACP3, ACP5, ADA2, ADAMDEC1, ADAP2, AIM2, AKR1B10, ALDH3A1, ALDH3B2, ALOX12, ALOX12B, ANXA9, APOBEC3B, ARG1, ARSF, ASPRV1, ATP10B, ATP12A, ATP6V1C2, BCL2A1, BLMH,
BMAL2, BPIFC, C12orf56, C16orf54, C19orf33, C1QB, C1QC, CALML5, CARD6, CASP14, CCL5, CCNA2, CCNB1, CCR7, CD163, CD2, CD24, CD37, CD3D, CD48, CD52, CDC20, CDCA5, CDK5R1, CDKN3,
CDSN, CENPE, CENPS, CENPW, CEP55, CHAC2, CHI3L2, CHRNA9, CILP, CLEC7A, CMPK2, CNFN, CNNM4, COMP, CPA4, CRCT1, CRLF1, CSF2RB, CSNK2A2, CXCL1, CXCL10, CXCL9, CYP27C1, CYP4F22, CYSRT1,
DBI, DEFB4A, DEPDC1B, DHFR, DLGAP5, DNM3OS, E2F8, EHF, ELOVL7, ENDOU, EPHX3, EPN3, EPR1, EPSTI1, ERAP2, ESYT3, EVI2B, FABP5, FAM20A, FAM217B, FBXO45, FCGR3B, FCHSD1, FEN1, FKBP1B,
FLG, FLG2, FLJ38717, FLVCR2, FMO2, FMO3, FOXM1, GALNT6, GBA1LP, GBP5, GDA, GDPD3, GGCT, GGH, GIMAP2, GIMAP6, GIMAP7, GINS3, GJB2, GJB6, GLB1L2, GLB1L3, GM2A, GPR15LG, GPR171,
GRHL3, GTF3C6, GZMA, GZMB, HAL, HBA1, HBB, HBG2, HCLS1, HLA-DPA1, HMOX1, HORMAD1, HOXA9, HPGD, HPSE, HYAL1, HYAL4, HYLS1, IDE, IFI27, IFI44, IFI44L, IFIT1, IFIT3, IGFL1,
IGKV1OR2-108, IGKV4-1, IGLV1-36, IGLV2-11, IGLV2-23, IL10RA, IL36G, IL36RN, IL7R, INA, IRF8, IRF9, ISG15, IVL, JMJD7-PLA2G4B, KCTD11, KCTD4, KIF11, KIF14, KIF20A, KIF4A, KLK13, KLK6, KLK7, KLK8,
KLRB1, KRT16, KRT6A, KRT6B, KRT6C, KRT78, KRT9, KRTAP17-1, KRTAP4-1, KRTAP4-9, KYNU, LCE3D, LCK, LCN2, LINC00537, LINC00592, LINC01094, LITATS1, LOC100131993, LOC100288781, LOC100288860, LOC100289049, LOC100506501, LOC100506935, LOC100507375,
LRP8, LRRC20, LTF, LYN, LYPD5, LYZ, MAD2L1, MBOAT2, MELK, MFHAS1, MICALL1, MIR155HG, MIR205HG, MIR210HG, MIR22HG, MMP12, MMP9, MPEG1, MX1, MX2, NAT1, NCAPG, NDC80, NDRG4, NELL2,
NEXN, NFE2, NFE2L3, NLRX1, NMI, NMU, NOD2, NPM3, NT5C3A, NUF2, OAS1, OAS2, OASL, OCA2, OIP5, OTUB2, OVOS2P, P2RY2, PADI1, PBK, PCLAF, PDZK1IP1, PGLYRP4, PHF19, PI3,
PLAAT1, PLBD1, PLN, POLE2, PPBP, PRKCQ, PRSS1, PRSS2, PRSS27, PRSS3, PRSS3P2, PRSS53, PSMB10, PTTG1, PUDP, PYCARD, PYDC1, QPCT, RAB27A, RAB31, RAD51AP1, RAET1E, REEP1, RGS20, RHCG,
RIMS3, RIPOR3, RNASE7, RPTN, RRM2, RSAD2, RTP4, S100A12, S100A2, S100A7, S100A7A, S100A8, S100A9, SACK1C, SAMD9, SCO2, SCUBE2, SDR9C7, SELL, SERPINB12, SERPINB13, SERPINB3, SERPINB4, SFRP2, SFT2D2,
SH3PXD2A-AS1, SH3RF3, SLC16A10, SLC26A9, SLC37A2, SLC39A6, SLC44A5, SLC46A2, SLC47A2, SLC6A14, SLC7A11, SLC7A5, SLURP1, SMIM5, SMPD3, SOX7, SPAG5, SPC25, SPINK7, SPRR1A, SPRR1B, SPRR2B, SPRR2C, SPRR2G, SPRR3,
SRD5A3, SRXN1, STAT1, STS, SULT2B1, TCN1, TGM1, TGM3, TK1, TLR1, TMC5, TMEM45B, TMEM54, TMEM86A, TMPRSS11D, TMPRSS4, TNFRSF21, TPBG, TPX2, TRBC1, TRIM22, TRIM25, TRIP13, TTK, UBD,
UBE2C, UBE2T, UGT1A8, UNC93A, VNN1, VSIG10L, WFDC12, WNT5A, XKRX, ZBED2, ZC3H12A, ZC3HAV1, ZNF662, ZWINT

Down-regulated or lower (236):
SOX9, EFNB2, NR4A1, CD207, CCND1, ZNF542P, DUSP5, IL7, IGHG2, KLHL24, FADS2, MUC1, H2BC7, HSD3B1, PDGFC, DNAJB9, TBCK, PNLIPRP3, KDM5A, BCL10, THRSP, CCN1, ZDHHC11, CHI3L1, CYP4F8,
PARM1, IL37, EGFL6, PHYHD1, ERRFI1, SPRR4, GAL, H2BC21, H2AC8, JUNB, CIART, SEPTIN11, KLF11, SH3RF1, FOXQ1, OGN, IRF6, CIDEA, SOAT1, FADS1, TMEM91, COL6A5, FOS, HSD11B1, TICAM1,
MOGAT1, STC1, ACO1, THBS4, PAMR1, ATF3, DUSP10, SAPCD1, LOC100288985, PDZK1, LOC100133660, FGFBP2, DAB1, FCGBP, ADRB2, PIK3C2G, GLDC, PHF13, ANXA1, FASN, RASD1, WIF1, SLC2A3, PLD6, TMEM167B,
CLDN1, ATL2, SNORA72, AQP9, LOC389831, MALAT1, SEC14L4, EFNA1, POSTN, TNN, SCGB1D2, RARRES1, PDK4, PELI2, LOC100509703, H2BC9, CCL27, TNFAIP3, TIPARP, H2BC8, ADM, ACOX2, AGR3, SIK1, NR1D2,
ARL4A, CHAD, FNBP1L, BTC, NFIL3, PFKFB3, GABRP, DDIT3, CYP4B1, SDC4, DDIT4, ZNF667-AS1, PMAIP1, PGA4, SNAPC1, FAR2, H2AC6, CRAT, CSRNP1, ACSBG1, MUC7, EGR1, NFAT5, SPRY2, HAO2,
SLC2A14, RGMB, ZBTB16, PPFIBP1, BHLHE40, BACH2, TF, RGS2, ZNF256, AWAT1, ZNF420, IER2, USP54, CYP39A1, KRT38, KANK4, KRT31, ALOX15B, APOE, PHYHIP, CLDN8, FXYD6, ACSS2, CCNL1, ANKRD33B,
LOC151878, ZNF300P1, H2BC5, INSIG1, FOSL1, IL6, ATP6V0A4, CMA1, PIM3, NFKBIE, TMPRSS11E, NR4A2, PIP, ZFP36, NR1D1, LDAF1, MSMO1, PPP1R15A, RPS16P5, H2AC19, ZNF14, RGPD2, ZNF415, UAP1, MEST,
HPGDS, IL1R2, ACOT2, INTU, IGFBP3, KRT83, PER1, DDX17, BTG2, KRT35, VEGFA, KRT77, UBE2QL1, CD1A, TLCD4, FOSB, FGL2, LOC389765, H1-2, PISD, BEX5, DSG4, DAZ3, C11orf52, ZNF667,
NRARP, LOC114224, ELANE, MGST1, CNGA1, DUSP1, SOX8, C7, WEE1, RFX2, ADAMTS1, GADD45B, ELOVL3, CBLN2, LOC284837, BMP2, OTUD1, NINJ1, KRT79, FAM221A, ARHGEF34P, RGS1, PM20D1, BCAR3, IER3,
JUN, FBP1, APOC1, SLC22A15, FAM117A, CRY2, HLA-DQB2, SERPINA5, CPZ, PTGS2, MIF-AS1

Study: GSE14905
